Organism: Homo sapiens
Source: Enrichr library L1000 Kinase and GPCR Perturbations
Set type: genes differentially expressed after knockdown, knockout, mutation or overexpression of the named gene
Resource: https://clue.io/

Up-regulated or higher (300):
AAK1 ABCG5 ABI2 ACTN2 ADAM18 ADAM30 ADCY7 ADCYAP1R1 ADPRH AGGF1 AGRP ALDH6A1 ALPP ANGEL1 ANXA2P1 AOC2 APC2 APOL5 APP ARGLU1 ARHGEF4 ARPC5L ASAP1-IT1 ASPSCR1 ATP8B3
ATXN2 AXIN1 BMP5 BNIP1 BTRC C14ORF56 C16orf95 C22orf31 C9orf78 CACNG2 CBX2 CCDC59 CCDC86 CCNA1 CCNT1 CDH20 CDK4 CELF1 CIDEA CLDN11 CLDN15 CNBP COX5A CRKL CSK
CT55 CTNNA1 CYP2A6 CYP3A43 DALRD3 DAPK3 DARS1 DCAF17 DDX28 DENR DHRS7 DLEC1 DLX2 DMRT1 DNAAF5 DNAAF8 DNAH2 DNAH3 DNAJC24 DOCK3 DOK1 DOT1L DRC4 DRP2 DTNA
DYRK2 EAPP EDDM3A EFCAB6 EIF3E EIF4EBP1 ENOSF1 ENTREP2 EPCAM EPN1 ERCC1 ESRRA FAM215A FBP2 FBXL14 FN3K FNBP4 FOXH1 FOXN2 FOXN3-AS2 FOXRED2 FSTL4 FUBP3 GABRB2 GALR3
GATD3 GFM1 GGTLC2 GID4 GNG12 GPR31 GPR37L1 GPR68 GRIK3 GUCA1B HCG4B HCP5 HLCS HOOK2 HR44 HRC IFNA21 IKBKB ING3 IRX4 ITGA8 ITGB3BP KCNA1 KCNA6 KDM5A
KHDC4 KLF17P1 KLF3-AS1 KLHL27 KNL1 KRR1 KRT83 KRTAP2-4 LIAS LILRA1 LIMK1 LINC00574 LOC100505870 LOC100506469 LOC647070 LOC80054 LOXL3 LRCH1 LRP2BP LRRC37BP1 LSM7 MAPK4 MBD2 MCAT MCPH1
MDN1 MEF2D MFSD11 MLLT1 MLLT10 MLNR MOS MRM3 MRPL41 MRPS10 MSH3 MTHFSD MTRF1L MVB12B MYBBP1A MYC MZF1 NBR1 NME6 NTNG1 NUBPL NUFIP1 NUP43 ODAD2 OPRM1
OR2J3 OR3A1 OR7C1 PALLD PAPOLB PCDH17 PDE1B PDE7B PIAS2 PIK3R3 PIK3R4 PIP5K1B PIWIL2 PMS2P3 POM121L2 PPFIA2 PPP1R3D PRKN PRM1 PRMT2IP PRO2964 PRPF31 PRPF40A PRPS1L1 PRR5
PSMD1 PTGER1 RABEPK RAP1GDS1 RBM12B RBM15 RBM19 RBM25 RIOK2 RNF32 RNPS1 RPAIN RPL23A RPL23AP7 RPL38 RPL39L RPLP2 RPS15 RPS18 RPS24 RXYLT1 SCAF4 SCAND2P SCIN SCNN1B
SEC14L4 SEC31B SEC63 SEPTIN7 SERPINB6 SETD4 SLC26A6 SLC4A5 SLC66A3 SLC9A5 SNRNP200 SNRNP70 SNX1 SNX29 SPEF1 SPG21 SPRYD7 SSBP1 SSTR3 STX8 TADA2A TAS2R3 TBXA2R TCL1A TCL1B
TEC TEX13B TEX41 TJP3 TK2 TMA16 TMEM209 TMEM8B TMEM94 TMOD2 TMPRSS6 TNMD TOB2 TPTE TREX1 TRIM66 TSR1 TTC12 TTYH1 TUBGCP2 TULP2 UBE3A UBXN1 UCHL5 ULK4
UPF2 URB1 USP29 USPL1 VPS53 WDR73 WRAP53 WSCD2 XPOT XYLB ZC3H3 ZC4H2 ZER1 ZNF205 ZNF391 ZNF446 ZNF451 ZNF493 ZNF510 ZNF614 ZNF668 ZNHIT6 ZSCAN2 ZSWIM1 ZXDB

Down-regulated or lower (300):
UTRN, KIR2DS3, C2CD5, ITGAE, DR1, H2AC13, TRPC7, CALD1, SLC2A1, TCL6, TAGLN, ING4, SLC25A44, LLGL1, CD160, ABCC8, HECA, CUX2, PIGQ, OSBPL10, SLC12A6, FMO6P, MMP11, LRIT1, ABCG4,
NOL9, BMX, S100A5, ZNF639, NSUN7, OR2H1, NDUFAF5, AGO1, GFI1B, AGAP2, SYP, ZNF16, CORO2A, RAB3IL1, SZRD1, TP53TG5, KDM8, AIF1, NEUROG2, RGS6, TACR3, GNAO1, SH2B1, PTH, RHOG,
APOL3, CACNG5, RAB3A, KLF3, EPB41, ATP2B3, RPE65, DNAJB6, FAABTP, S100A13, RPA2, GNPAT, DAZL, PMF1, CHPF, SYNJ2, ZNF197, UFC1, BTBD7, FOCAD, NUP210, HRK, NPDC1, GMIP, CTRL,
STUB1, CNKSR1, DDX47, MCF2L, LPCAT3, DIAPH2-AS1, LIM2, FGF23, PNLIP, WNT11, HTR1A, MYO19, PRR14, SV2A, SCNN1A, CFAP410, PPP2R5A, SP4, STYK1, ZNF257, HOXD12, HADHA, SOX14, CRYBA1, SLC2A11,
HDAC3, RNF123, ZNF484, SLC5A5, PBOV1, EPB42, TOP3A, ACE2, RPL9, KIR3DS1, TMEM144, CAMTA1, VPS54, OAS1, SLC4A2, CNOT1, ACTR1B, ARHGEF28, FKTN, TOP6BL, TSPAN4, GTPBP1, IBA57, PCDH1, GRTP1,
CLEC1A, KCNV2, MAPK8IP1, IKZF4, H4C6, HTR1D, ZIC3, SQSTM1, SMG5, OR3A2, SHANK2, ACTL6B, MIR622, RAB2A, CLEC2D, ANGPTL8, ARNT, POU6F2, INO80D, FAM13B, HTR6, PCDHGA11, DYRK1A, ANK1, SACM1L,
CEND1, ZC3HAV1, POLE, PTDSS1, AQP7, ABCC6, BTF3P11, MAP3K9, DEF8, SPARCL1, ARAP1, RPS29, FAM66D, PHKA2, MZB1, COPS5, MLF2, ZNF41, BCAM, BPY2, TWF2, NEMP1, TMEM151B, CYP21A2, RFPL1,
KIR2DL5A, CMA1, ARSB, GP5, SFI1, TBX6, H6PD, ATF2, IL21R, STK25, SCT, ZDHHC18, AFDN, MARCO, OLR1, KDM4C, ZZZ3, GABARAPL3, DNAJC22, PATJ, NISCH, TRDMT1, TUBB7P, ALOX12, NUP133,
KDELR3, POLR2K, AK2, WHR1, TP53AIP1, TRIM3, ATP7A, ABCC1, P2RY10, TOM1, CSF2RA, ADCY10, IHH, MAPK1IP1L, LINC00339, EPB41L1, INA, DLX4, ULK1, UBXN4, NIN, CPN2, ATF7IP, NCR3, MYH15,
SNCG, TCHH, MIF, PCDHA2, PSMB1, GET3, TXNDC15, EGOT, KCNB2, H2AC14, SCAMP2, CYCS, IFIH1, GRPR, HPSE, STAG1, PTPRN, DNAJA1, LRP10, ALOXE3, SIRT5, HEG1, KSR1, NR3C1, ARHGEF11,
HGSNAT, RNPEPL1, DCLK2, HDGF, N4BP2L1, ILKAP, ASAH1, GNRH1, LILRA4, TRD, TIMM10B, FAM168A, APOBEC3F, TRIM10, SLC19A4P, COL19A1, ATP13A2, DYNC1I2, KCNE1, IP6K1, TES, NOCT, CLSPN, UCP3, OR12D3,
CBLN1, C11orf58, EEF1G, TNP2, HCRTR1, LY96, RPS6KA6, SLC35B1, GOLT1B, SLC41A3, ATXN7, SLC24A1, LRAT, ZNF671, TP53BP2, CAV3, APOL2, PCNA, BTN1A1, FEV, ZW10, MCM6, PELP1, HLA-DQB1, BORCS6

Gene list: GPR146 knockdown 96h A375
